Set: CPC004 MCF7 6H-amlodipine besylate-10.0
Species: Homo sapiens
Database: Enrichr library LINCS L1000 Chem Pert
Set type: genes differentially expressed after treatment with a drug or compound
Resource: https://clue.io/

Up-regulated or higher (36):
- ADH5 (alcohol dehydrogenase 5 (class III), chi polypeptide)
- ARHGAP28 (Rho GTPase activating protein 28)
- ARHGAP33 (Rho GTPase activating protein 33)
- ARIH2 (ariadne RBR E3 ubiquitin protein ligase 2)
- BATF (basic leucine zipper ATF-like transcription factor)
- BET1 (Bet1 golgi vesicular membrane trafficking protein)
- BHLHE40 (basic helix-loop-helix family member e40)
- CA12 (carbonic anhydrase 12)
- CACNB1 (calcium voltage-gated channel auxiliary subunit beta 1)
- CACYBP (calcyclin binding protein)
- CBFA2T2 (CBFA2/RUNX1 partner transcriptional co-repressor 2)
- CD40 (CD40 molecule)
- CHRDL1 (chordin like 1)
- CLCN7 (Cl-/H+ antiporter 7)
- CLEC4A (C-type lectin domain family 4 member A)
- CLEC7A (C-type lectin domain containing 7A)
- CLPX (caseinolytic mitochondrial matrix peptidase chaperone subunit X)
- CPNE6 (copine 6)
- DSG2 (desmoglein 2)
- E2F3 (E2F transcription factor 3)
- EIF5A (eukaryotic translation initiation factor 5A)
- EP400 (E1A binding protein p400)
- ETV2 (ETS variant transcription factor 2)
- GBE1 (1,4-alpha-glucan branching enzyme 1)
- GNB5 (G protein subunit beta 5)
- HBB (hemoglobin subunit beta)
- KANSL2 (KAT8 regulatory NSL complex subunit 2)
- KRT31 (keratin 31)
- LDOC1 (LDOC1 regulator of NFKB signaling)
- MTMR7 (myotubularin related protein 7)
- NAXD (NAD(P)HX dehydratase)
- NOTCH1 (notch receptor 1)
- PLEKHH3 (pleckstrin homology, MyTH4 and FERM domain containing H3)
- SIRT3 (sirtuin 3)
- TANC2 (tetratricopeptide repeat, ankyrin repeat and coiled-coil containing 2)
- ZC3H7B (zinc finger CCCH-type containing 7B)

Down-regulated or lower (11):
- TIMM9 (translocase of inner mitochondrial membrane 9)
- MTCL1 (microtubule crosslinking factor 1)
- IPO7 (importin 7)
- PGAP6 (post-GPI attachment to proteins 6)
- NALF2 (NALCN channel auxiliary factor 2)
- CEP85 (centrosomal protein 85)
- PSMB5 (proteasome 20S subunit beta 5)
- ACTL7A (actin like 7A)
- HLA-DRA (major histocompatibility complex, class II, DR alpha)
- WASHC3 (WASH complex subunit 3)
- CHRNA5 (cholinergic receptor nicotinic alpha 5 subunit)
